Set: CPC012 A375 6H-BRD-K69888333-10.0
Species: Homo sapiens
Database: Enrichr library LINCS L1000 Chem Pert
Set type: genes differentially expressed after treatment with a drug or compound
Resource: https://clue.io/

Up-regulated or higher (22):
C10orf95 ADAM17 ZNF329 HLTF DOCK6 CD47 APOE COPZ1 HLF CANX ADH5 ACAA2 P2RY14 CARMIL1 AKR1C1 PTK2B KCNMA1 AFF1 ACSBG1 APIP CDC27 AK2

Down-regulated or lower (7):
IFNA2, JADE2, KAT7, KHDRBS3, PCM1, PRY, WASHC3
